STRIP1
Homo sapiens, Harmonizome dataset CM4AI KOLF21J CRISPRi Gene Perturbation Atlas

striatin interacting protein 1. This gene encodes a member of the striatin-interacting phosphatase and kinase complex, which is involved in localization of the Golgi body. The encoded protein participates in cytosketelal organization. Alternative splicing results in multiple transcript variants. [provided by RefSeq, Jul 2012] (NCBI Entrez Gene Database, 85369)

Set type: gene perturbation
Association: gene-gene perturbation associations by differential expression of gene A following perturbation of gene B
Measurement: gene expression by RNA-seq

Increased expression (260):
SULT6B1 C17orf78 GAB3 CEBPA CLIP4 OCA2 CATSPER4 CAMTA2 GDPD4 TNNI3K RANBP1 MOB3A F3 ZNF597 CSPG4 SHE IFI6 TNS1-AS1 CLCNKB GABBR2 CELA3B XKR7 MAP1A SLC24A5 OGDHL
CPLANE2 HLA-G CST6 SEMA7A CARD18 H4C12 PCDHB4 H2BK1 PGBDF PKD1L1 SH2D7 FETUB CIITA SNAP25 CRB1 CX3CL1 CD1D VWA5B2 CABCOCO1 MS4A4E TOR4A DUSP29 ACP4 MYMK LRRTM1
GNLY GPR22 SPMIP3 TMEM121 NPIPA7 SPINK13 ADH6 PRDM12 TMEM276-ZFTRAF1 SP6 CHRNB4 MYL7 S100A1 LONRF2 CIMAP2 PECAM1 FAM221B CA7 PTGER4 C1orf146 RLN1 CRYZL2P-SEC16B DPPA3 SPMIP2 MAS1
TMPRSS6 C1QTNF1 SPI1 ALX4 AVPR1A TLR1 YPEL4 SCRT2 MSX2 CES4A OR2L8 FAM186A MYOT ASB5 RAB36 PLCZ1 RASD2 F5 FOXN4 FAM107A DLK2 TMEM179 LDHAL6B LIX1 TLE7
PTEN KASH5 KLHL34 AKAP3 COL4A6 HMGCLL1 ENPP3 ZACN CAPN11 PCDHA4 PCDHA5 SPATS1 AKR1D1 TEX101 C1orf87 PCDHB12 PCDHB13 MAP1LC3C SEPTIN14 TWNK TNFRSF13C CEACAM19 PABPC4L CLRN1 RTBDN
GML SLC6A17 FBP2 NIPAL2 TREH RSPH10B ENTPD3 DRD4 CYP2C18 AQP7 BTNL8 ECE2 STAB1 LAGE3 NGB PCDHGB4 EBF2 FNDC5 RNF112 ZNF703 MAMDC4 RSPH10B2 PCDHGA4 TMEM139 NUPR1
TSPAN16 GPR150 GLIPR1 ESPNL SLC22A2 ARHGAP40 GOLGA8H CCDC178 FOXS1 EIF4E1B SEZ6L LGALS14 C3orf62 CD27 P2RY13 RUMY3 KANSL1L EMILIN1 PHOX2A ZGLP1 NT5DC4 LRRC3 FCRLB SDR42E2 CISH
NLRP14 OR14A16 IFITM10 ASCL5 HIGD1C APOL3 LCP1 ASAH2 CLCNKA LKAAEAR1 FES MAPK8IP2 POU5F2 ICAM4 FGF18 TFCP2L1 ABCA4 NWD1 KRTAP5-8 DNAJC22 ALOX15B KRTAP5-2 TMEM215 ANGPTL7 SLITRK3
POTEJ DKK2 TIMM10B RPTOR PGRMC2 ITGB1BP2 LGR4 CYB561D2 PFKFB4 ANKRD10 ENO4 PCDH17 SYN1 EIF2S1 LRRCC1 MRM3 AHI1 IGF2BP3 APOA1 TMEM258 SPAG7 RNASE1 RNF2 BACH1 TUSC2
ZFP91 IKZF5 ZMYM5 PIAS4 WDR73 TSBP1 IL34 FUT1 C3orf70 CFAP20DC VPS8 ALCAM NIFK TRIM52 BOD1 FBXO5 CDCA3 GAL3ST3 FMO4 CDK5RAP3 BRPF3 IDE HDAC4 NIP7 TRPM3
ATAD2B CRIM1 PIGQ RNF217 VCAN ZNF644 FRY GNG4 YAP1 TEAD2

Decreased expression (118):
HPCA, DDX25, SAXO2, HIP1R, CPSF4, APC2, CUBN, CD163L1, LIPI, CDC42EP1, MTA1, TRAPPC2B, POTEF, IWS1, SHC2, PDGFRA, PABPC1, ADPRH, LAMA1, SLC25A6, ANKRD7, TTC32, INHBE, SERF1A, TDRD7,
CAMK1D, PTPRB, RBBP4, MMP28, LRRC8C, MUC6, LAG3, CYP26A1, SPTBN1, HHAT, ABI3, DENND1C, KDSR, LHPP, ELAPOR1, KLK4, LPAR1, SPDYE21, RELT, CD248, CD52, H2AC21, CCDC78, DMD, PPP1R26,
PIK3IP1, PANK4, PSPN, RARB, PPP2R5B, PIN4, EBLN2, TRIM62, ANKRD39, CLIP2, FKBP14, PIK3AP1, KDM6B, DYNLT5, PHLPP2, PPP2R5C, ADA, FOXA3, AIF1, ANKS1B, PTH2R, NF2, ABLIM1, RFX5, ATP5F1B,
VILL, COL6A3, IPO13, GPR141, NINL, MRPL16, S100A6, ATP6V1D, DENND2B, UBL5, UBE2V2, PPP4C, RPH3AL, DACH1, ZNF157, TFAP2E, SFI1, CAPZB, CGAS, CXADR, PITPNB, CTSL, SHLD2, PDGFRL, ZKSCAN3,
CABP1, ERCC6L2, SPP1, PDCD6IP, CD24, EPHA3, DYNLT2, CEBPD, REPS1, C11orf98, IRF7, TMEM265, TMSB15C, MROH1, MAGI2, RGS7BP, RYR2, KIT
